# CPC006 SNGM 6H-BRD-K49371609-0.09

Organism: Homo sapiens
Source: Enrichr library LINCS L1000 Chem Pert
Set type: genes differentially expressed after treatment with a drug or compound
Resource: https://clue.io/

Up-regulated or higher (106):
ACAD8, ACKR4, ACSBG1, ADAMTS8, ADNP, ADRA1A, AFF1, AGER, AKAP13, AKR1C1, ALG12, AMACR, AMDHD2, APEH, API5, APOA1, ARHGAP33, ARHGEF17, ASMT, ATP2B1, BAZ2A, BBLN, CACNA1I, CD40, CDKN2D,
CENPN, CENPS, CLCNKB, CNOT7, COL9A3, COPS7B, COPZ1, COX7A2, DDAH1, DDX31, DEFB1, DNAJB12, DPF2, DPYSL4, ELK3, EPS8, FAM234B, FTSJ1, GJD2, GRM8, HCK, HNRNPA3, HSPG2, HUNK, HUS1,
ID3, ID4, IER3IP1, IGF1R, IGF2BP2, IL12A, IL16, IL22RA1, IL27RA, ITGB3, ITGB4, ITGBL1, ITIH4, JUN, KCND3, KLHL20, LIG3, LOC100287387, LOX, LUM, MCFD2, MFNG, MIS18A, MMP1, MPP3,
NPBWR2, NPM1, NPRL3, NR2F6, NR3C1, NR3C2, NRXN2, PIGF, PMP22, PMPCA, PNLIPRP2, PPFIBP2, PPIA, PPP2R5D, PRDM5, PRPF18, PRPSAP2, PRR14, PRUNE1, RARB, SHTN1, SRCAP, ST3GAL6, ST8SIA3, SULT1E1,
TBC1D1, TCF12, TM9SF1, UBR5, ULK2, ZNF148

Down-regulated or lower (137):
- ABHD2 (abhydrolase domain containing 2, acylglycerol lipase)
- ACTL7A (actin like 7A)
- ADAM10 (ADAM metallopeptidase domain 10)
- ADAM23 (ADAM metallopeptidase domain 23)
- AKR1C1 (aldo-keto reductase family 1 member C1)
- ALDH3B1 (aldehyde dehydrogenase 3 family member B1)
- ALDH7A1 (aldehyde dehydrogenase 7 family member A1)
- ANKRA2 (ankyrin repeat family A member 2)
- ANKRD36BP2 (ankyrin repeat domain 36B pseudogene 2)
- AP3S2 (adaptor related protein complex 3 subunit sigma 2)
- AQP1 (aquaporin 1 (Colton blood group))
- ARL2BP (ARF like GTPase 2 binding protein)
- ATF6 (activating transcription factor 6)
- ATP2B2 (ATPase plasma membrane Ca2+ transporting 2)
- ATP2B3 (ATPase plasma membrane Ca2+ transporting 3)
- ATP6V1D (ATPase H+ transporting V1 subunit D)
- ATP8B4 (ATPase phospholipid transporting 8B4 (putative))
- BABAM2 (BRISC and BRCA1 A complex member 2)
- BCAT2 (branched chain amino acid transaminase 2)
- BSPRY (B-box and SPRY domain containing)
- C5 (complement C5)
- C6orf62 (chromosome 6 open reading frame 62)
- CA12 (carbonic anhydrase 12)
- CAT (catalase)
- CBR3 (carbonyl reductase 3)
- CCDC33 (coiled-coil domain containing 33)
- CCDC40 (coiled-coil domain 40 molecular ruler complex subunit)
- CCHCR1 (coiled-coil alpha-helical rod protein 1)
- CCKBR (cholecystokinin B receptor)
- CCT8L2 (chaperonin containing TCP1 subunit 8 like 2)
- CD28 (CD28 molecule)
- CD33 (CD33 molecule)
- CDK5R1 (cyclin dependent kinase 5 regulatory subunit 1)
- CDV3 (CDV3 homolog)
- CELF2 (CUGBP Elav-like family member 2)
- CENPC (centromere protein C)
- CEP131 (centrosomal protein 131)
- CHMP6 (charged multivesicular body protein 6)
- CLNS1A (chloride nucleotide-sensitive channel 1A)
- CRB1 (crumbs cell polarity complex component 1)
- CTNND1 (catenin delta 1)
- CUL4B (cullin 4B)
- CYP4A11 (cytochrome P450 family 4 subfamily A member 11)
- DEGS1 (delta 4-desaturase, sphingolipid 1)
- DFFA (DNA fragmentation factor subunit alpha)
- DICER1 (dicer 1, ribonuclease III)
- DNM3 (dynamin 3)
- DSG2 (desmoglein 2)
- DUSP3 (dual specificity phosphatase 3)
- EDA2R (ectodysplasin A2 receptor)
- EGFR (epidermal growth factor receptor)
- EML3 (EMAP like 3)
- ERC2 (ELKS/RAB6-interacting/CAST family member 2)
- ESRRA (estrogen related receptor alpha)
- FKBP4 (FKBP prolyl isomerase 4)
- FKSG49 (hepatocellular carcinoma-associated antigen HCA25b)
- FLOT1 (flotillin 1)
- GABRR2 (gamma-aminobutyric acid type A receptor subunit rho2)
- GBX2 (gastrulation brain homeobox 2)
- GET1 (guided entry of tail-anchored proteins factor 1)
- GGTLC2 (gamma-glutamyltransferase light chain 2)
- GK (glycerol kinase)
- GNPDA1 (glucosamine-6-phosphate deaminase 1)
- GRN (granulin precursor)
- HAND2 (heart and neural crest derivatives expressed 2)
- HEBP1 (heme binding protein 1)
- HFE (homeostatic iron regulator)
- HLF (HLF transcription factor, PAR bZIP family member)
- HLTF (helicase like transcription factor)
- HRH4 (histamine receptor H4)
- IARS2 (isoleucyl-tRNA synthetase 2, mitochondrial)
- IGHM (immunoglobulin heavy constant mu)
- IPO13 (importin 13)
- IQGAP1 (IQ motif containing GTPase activating protein 1)
- JMJD6 (jumonji domain containing 6, arginine demethylase and lysine hydroxylase)
- LST1 (leukocyte specific transcript 1)
- MAP2K5 (mitogen-activated protein kinase kinase 5)
- MBOAT7 (membrane bound acylglycerophosphatidylinositol O-acyltransferase MBOAT7)
- MEAK7 (MTOR associated protein MEAK7)
- MOK (MOK protein kinase)
- MYL9 (myosin light chain 9)
- NIT1 (nitrilase 1)
- NREP (neuronal regeneration related protein)
- NRIP3 (nuclear receptor interacting protein 3)
- OR10J1 (olfactory receptor family 10 subfamily J member 1)
- PAIP1 (poly(A) binding protein interacting protein 1)
- PKLR (pyruvate kinase L/R)
- PLEKHM1 (pleckstrin homology and RUN domain containing M1)
- PLP1 (proteolipid protein 1)
- PLS3 (plastin 3)
- PLSCR2 (phospholipid scramblase 2)
- PLSCR4 (phospholipid scramblase 4)
- PLXDC1 (plexin domain containing 1)
- PLXNA1 (plexin A1)
- PLXNB1 (plexin B1)
- PODXL (podocalyxin like)
- POLR2J (RNA polymerase II subunit J)
- POLR3F (RNA polymerase III subunit F)
- POP5 (POP5 ribonuclease P/MRP subunit)
- PPP1R14B (protein phosphatase 1 regulatory inhibitor subunit 14B)
- PTK2B (protein tyrosine kinase 2 beta)
- RBKS (ribokinase)
- RFPL2 (ret finger protein like 2)
- RFX1 (regulatory factor X1)
- RGS5 (regulator of G protein signaling 5)
- RIMS2 (regulating synaptic membrane exocytosis 2)
- RNASEH2A (ribonuclease H2 subunit A)
- RPL18 (ribosomal protein L18)
- RPL31 (ribosomal protein L31)
- SIKE1 (suppressor of IKBKE 1)
- SLC22A1 (solute carrier family 22 member 1)
- SLC22A5 (solute carrier family 22 member 5)
- SLC25A1 (solute carrier family 25 member 1)
- SLC29A1 (solute carrier family 29 member 1 (Augustine blood group))
- SLC30A10 (solute carrier family 30 member 10)
- SLC35E2A (solute carrier family 35 member E2A (pseudogene))
- SLC38A6 (solute carrier family 38 member 6)
- SLC38A7 (solute carrier family 38 member 7)
- SLC3A2 (solute carrier family 3 member 2)
- SNAPC3 (small nuclear RNA activating complex polypeptide 3)
- SOD2 (superoxide dismutase 2)
- SORBS3 (sorbin and SH3 domain containing 3)
- SOX11 (SRY-box transcription factor 11)
- SPINK2 (serine peptidase inhibitor Kazal type 2)
- SPN (sialophorin)
- SPPL2B (signal peptide peptidase like 2B)
- SQLE (squalene epoxidase)
- SQOR (sulfide quinone oxidoreductase)
- SRC (SRC proto-oncogene, non-receptor tyrosine kinase)
- SRGN (serglycin)
- SRPK3 (SRSF protein kinase 3)
- SSTR3 (somatostatin receptor 3)
- ST6GAL1 (ST6 beta-galactoside alpha-2,6-sialyltransferase 1)
- STAT5B (signal transducer and activator of transcription 5B)
- TMEM267 (transmembrane protein 267)
- ZNF10 (zinc finger protein 10)
- ZNF586 (zinc finger protein 586)
